Gene list: 28d EME
Species: Rattus norvegicus
Database: Enrichr library TG GATES 2020
Set type: genes differentially expressed in rat or human cells and tissues after a compound
Resource: https://toxico.nibiohn.go.jp/english/

Genes (99):
Pdia5 Sult2a6 Spring1 Il6r Cdc14a Mknk2 Nr1i3 Ankrd33b Gne Med13 Rbpj Thoc5 Ackr3 Foxo1 Arhgef26 Crppa Irx1 Eif4ebp3 Rnf6 Sectm1b Lrig3 Klrg1 Apoa4 Usp2 Igll2
Pdp2 Pla2g12a Epcam C2h4orf46 Adh4 Hyls1 Shcbp1 Fam13a Mitd1 Stac3 Sesn2 Tnfaip8l3 ALDR5 Foxo3 Tusc3 Slc45a3 Fasn Fam149a Tcf19 Tomt Scd Rhobtb1 Klf13 Igg-2a Hdip1
Baz1a Obp3 Stk4 Ppara Rcan1 Acer2 Crem Me1 Hamp Pim3 Aldh1a7 Tle1 Igtp Retreg1 Lss Polg2 Ephb6 Top2a Krt10 Crybg2 Irs3 Isyna1 Crebrf Cxcl13 Mab21l3
Lysmd4 Pigu Krt19 Ccnb2 Jchain Klf15 Phlda3 Tmem150c Rnf144b Crebl2 Ablim3 Cldn3 Ccna2 N4bp2l1 Cldn25 Ddhd1 Extl1 Fkbp5 Lpin1 Shb Tmem144 Vbp1 LOC100911962 Pyroxd2
